Organism: Mus musculus
Source: Enrichr library RNAseq Automatic GEO Signatures Mouse
Set type: genes differentially expressed between conditions of a GEO RNA-seq study

Up-regulated or higher (248):
1600012H06Rik, 2010003K11Rik, 5730507C01Rik, Aass, Abhd15, Abhd17a, Acacb, Acads, Acot2, Acox1, Acsl5, Adcy1, Adcy6, Adora1, Aifm2, Aldh1a7, Angptl4, Ankrd13a, Anxa11, Anxa2, Apoa4, Apoc2, Aqp8, Arel1, Arhgef37,
Arl4a, Arsa, Arsg, As3mt, Atf5, Atxn1, Bag4, C9orf72, Cables1, Ccl6, Ccni, Cd86, Cdh4, Cdkn1a, Ces2e, Cfap53, Cfap54, Cfd, Cgref1, Chchd2l2, Chi3l1, Chka, Chst13, Cidec, Clpx,
Cmtm4, Cntnap1, Col4a1, Col5a3, Cphx1, Cpt1a, Cpt1b, Crat, Ctcfl, Ctsd, Cxadr, Cyb5r3, Cyp21a2-ps, Cyp4a12a, Cyp4f17, Dab2ip, Dennd2b, Dhrs7b, Dntt, Eci1, Lbp, Elmod3, Elovl5, Epha2, Ermp1,
Fabp2, Fabp4, Fabp5, Fads1, Fads2, Fam187b, Fas, Fbf1, Fcgr3, Fcgr4, Fdps, Fitm1, Fitm2, Fkbp1a, Fndc3b, Fsd2, Ftl1-ps1, G0s2, G6pdx, Gal3st1, Gale, Galnt18, Garem1, Gfm1, GM10718,
GM10800, Gm11843, Gm12751, Gm13461, GM17305, GM20388, Gnrh1, Gpat3, Gpat4, Gpc1, Gprc5b, Gpx4, Grpel2, Gstm2, Gtf2h5, Hcar2, Hilpda, Hip1r, Hjv, Hmgcl, Hsd17b12, Hsd17b13, Inhbe, Insig2, Ivns1abp,
Jak3, Josd1, Kcnk3, Kif23, Klf11, Klk1b4, Krt79, Lad1, Lamb3, Lcn2, Ldb3, Ldha, Lgals1, Lipe, Litaf, Lnx2, Lrfn3, Lrg1, Lrmda, Lrpap1, Ly6d, Lyve1, Map7d1, Mdfic2, Megf9,
Met, Mknk2, Mpst, Nedd4l, Nnat, Nr1i2, Nrbf2, Nudt1, Olig1, Ormdl3, Paqr7, Pcx, Pea15a, Peds1, Pex11a, Phf13, Pkm, Plekha8, Plekhf1, Plin2, Plin3, Plin4, Pltp, Pmvk, Pnpla7,
Ppp2r1b, Ppp2r2d, Prxl2a, Pxmp4, Rab30, Rad51d, Raet1d, Rara, Rasgrp2, Rbm12b1, Rbpms, Rdh11, Rdh16, Rhou, Rassf4, Rmdn3, Rnf144a, Robo1, Sack1f, Sec22c, Selplg, Sema4b, Serpina3g, Serpina7, Serpine1,
Sgk2, Slc15a5, Slc16a6, Slc22a5, Slc25a20, Slc25a34, Slc37a1, Slc39a5, Slc6a9, Smarca4, Smpd3, Snip1, Sowahc, Sqle, Srd5a1, Srrm4, St3gal3, St3gal5, Sulf2, Taldo1, Tbl1xr1, Tecpr2, Tgoln1, Tle3, Tm7sf2,
Tmem120a, Tmem184a, Tmem254, Tmem37, Tmem86a, Tor3a, Trim2, Tspan31, Ttll8, Tubb2a, Uck1, Ugt1a9, Unc119, Vnn1, Vnn3, Wfdc2, Ypel2, Zc3h12d, Pex1, Zfp608, Zfp655, Zfp993, Zfyve26

Down-regulated or lower (250):
Abcc6, Acin1, Adam11, Adarb1, Adh4, Afg2a, Afmid, Agl, Agmat, Agpat1, Agxt, Ahr, Akap8, Akr1c14, Akr1c6, Alcam, Alkbh1, Ank, Ankrd17, Ankzf1, Ano1, Apol7a, Arhgap28, Arid5b, Arl5b,
Arvcf, Asb18, Atp1b1, BC089597, Bicc1, Brd4, C1ra, Ca1, Ca8, Ccdc57, Cdkl5, Cep131, Ces2a, Ces2b, Chic1, Clec2d, Clk2, Cobl, Col6a1, Cxcl12, Cyp1a1, Cyp1a2, Cyp26a1, Cyp2a5, Cyp2c23,
Cyp2c29, Cyp2c37, Cyp2c50, Cyp2c70, Cyp2d10, Cyp2d22, Cyp2d34, Cyp2d41-ps, Cyp3a44, Cyp4f14, Cyp7a1, Cyp7b1, D630045J12Rik, Dazap1, Ddx17, Dhrs7l, Dmac2, Dnah7b, Dpf3, Dynlt1b, Ell3, Emsy, Ern1, F7, Fam193b,
Fam20c, Fam234b, Fance, Fbxl21, Fmo3, Fnbp4, Fndc4, Frem1, Fus, Fzd8, Gbp11, Gcm1, Gm10146, Gm10662, Gm13722, Gm14057, Gm17131, Gm28042, Gm42785, Gm4332, Gm5891, Gosr1, Gpc3, Gpm6a, Grid1,
Gsdmd, Gsn, Haghl, Hdhd3, Hnrnpdl, Htra4, Igfals, Igfbp5, Ino80b, Intu, Irf3, Iws1, Josd2, Kalrn, Kank2, Kat2b, Klkb1, Krt7, Leng8, Lgr5, Lifr, Limd2, Lrp4, Lrrc3, Map2k6,
Mc3r, Mfhas1, Mid1ip1, Mmp15, Mpdz, Mrc2, Msh3, Mup11, Mup14, Mup17, Mup19, Mup3, Mup15, Mup7, Nasp, Nat8f1, Ndnf, Ndufaf4, Nfix, Nfx1, Nit2, Notum, Npm3, Npr2, Hrg, Nrn1,
Nsun5, Ntf3, Nup62cl, Nup88, Ogn, Osbpl8, Parp10, Pde4b, Peli1, Per2, Pigr, Pik3r2, Pipox, Plcxd2, Pomk, Ppib, Prdm15, Prodh2, Prps2, Psmb8, Psmb9, Ptgds, Ptgis, Ptpdc1, Rbm34,
Rbm42, Rcbtb1, Rdx, Reck, Rev1, Rgs12, Rin3, Rps12, Rps6-ps4, Rps6ka4, S1pr1, Scnn1a, Sdc2, Sema3a, Sema3c, Sema5a, Serpinb1a, Sestd1, Shf, Slc12a8, Slc16a10, Slc22a30, Slc29a1, Slc2a5, Slc35e2,
Sat2, Slc3a2, Slc68a1, Slco1a4, Slco1b2, Smarcd3, Snrnp70, Sos1, Spsb4, Srcap, Ss18, Sspo, Steap2, Stk11, Stxbp4, Stxbp6, Sulf1, Sult1d1, Syt1, Tap2, Tbcel, Tcf7, Telo2, Tert, Tk1,
Tle1, Tle4, Tmcc1, Tmem39b, Tnnc1, Tpst1, Txlna, Ube3a, Ugp2, Ugt1a1, Upk1b, Uri1, Uspl1, Wdr6, Wee1, Wt1, Zc3hav1l, Zcchc9, Zfp335, Zfp467, Zg16, Zgpat, Zhx3, Znrf3

Set: E3 Ligase Ube3A Pro-Steatotic GSE103553 2
Study: GSE103553
